Organism: Homo sapiens
Source: Harmonizome dataset LINCS L1000 CMAP Chemical Perturbation Consensus Signatures
Set type: small molecule perturbation
Association: gene-small molecule associations by differential expression of gene following small molecule perturbation
Measurement: gene expression by L1000 assay

Increased expression (219):
CSE1L, POFUT1, PCDHB6, FAT4, FASTKD2, SLC25A32, MOB1A, OR2H1, LRRC20, PRKCG, TAF2, ROBO4, DKKL1, ESF1, MRPS31, TREX2, KANK3, PHF24, MICU2, GCA, DPM1, MPIG6B, BTN2A3P, CLDN16, STRN3,
TMBIM4, MSC, TONSL, PCDHB13, KCNK15, PSMA2, SCN5A, ATR, ALG5, OXT, HCG9, RDH14, CBARP, PAOX, ALDH1A2, PRSS1, DSC2, MDH1, ABCA6, RECQL, PHF20, PPIP5K2, SPON1, FRMD4B, ZWILCH,
CALY, FUT1, CES1P1, ADARB2, C9orf78, HYAL2, PAX2, GPALPP1, CD200, ZC2HC1A, FFAR3, CR1, TNNI2, ACTL7A, TGM1, HNF4A, FNDC8, CAVIN3, PDYN, CASKIN2, SST, UBE2N, FSCN2, STMN3, SLC13A4,
PKD1L1-AS1, EHD4, YES1, SLC6A11, STX11, CASS4, P3H1, OTOF, PHTF2, BCAT2, MTIF2, MMP17, PFDN4, FKTN, CATSPERZ, DEFB1, OXCT2, NEDD4, RBBP8, IBA57, MATK, OTULINL, WWTR1, OPA3, DUX4L8,
ARHGAP28, OGDHL, NRIP2, CALCA, RS1, MYO19, KLK14, F2RL1, NTAQ1, CACNA1G, SLFN12, SNRPB2, MAP2, CXCR2, GJB1, EEF1AKMT2, PCDHB12, CAPZA1, PRRG3, AFDN-DT, NCR1, KCNA10, HIC1, HEY2, MEOX1,
ESRRA, PDLIM2, SUCLG2, SH3YL1, MCMBP, AKAP11, OR10H1, HADHA, PCDHB11, UBE2D2, TNNT3, PRDM8, DYNC1LI1, NMT2, SIGMAR1, GUCY1B1, BLVRA, VCPKMT, CBX2, APOBEC3F, CBX3, THOC1, DEFB4A, ATG3, FKBP3,
THEM6, CD226, IGF2-AS, SEH1L, PTGER4, IFT54, GALNT1, NECTIN3, WWC2, LANCL1, SNX4, FMNL1, PIK3C2A, TNNI1, FARS2, F10, PLA2G2E, CCNE1, GPR45, IL22, CLDN3, HCN2, HAPLN2, DKK2, BLK,
CH25H, HIGD1A, FLRT2, IL37, CLDN1, MYDGF, NSG1, S1PR5, GCNT4, GSDMD, OLFML2B, MGAT2, NPR1, SNCG, CD46, KLK6, MEST, OLA1, NDUFS1, CPN2, PRRX2, LMX1B, WDR3, CAV3, HTRA2,
TNFSF4, NAT8B, HAAO, MFAP2, CCN4, RCN2, CYP2W1, BMP8B, RAB11B, URM1, GAS2, SDHD, PPA2, ERGIC2, DTYMK, CCN6, POU3F3, MPHOSPH10, MRPL16

Decreased expression (240):
CRKL, PHKA1, PTPRF, STX4, CSNK1D, FKBP4, PEX11A, PLP2, GGA2, TERF2, NONO, PRR14, PI4KA, LINC01278, KIF13A, TIMP4, CS, PAN2, ATP1B2, PDK2, SIDT1, MID2, MAPK10, CFAP44, ANKRD13C-DT,
RANBP10, NSUN5, UBE2L3, SULT1A2, PDK4, RGS16, STARD5, PDE8B, ZNF204P, MTARC2, MANBA, GTPBP1, SETD4, KPNA6, ENTREP1, SCUBE3, RPS11, ZC3HAV1, BCO1, DOP1B, CIAO3, TBX3, SLC16A10, SLC25A1, GABRB1,
ZNF235, PCBP2, ANKH, WDR6, FCGBP, GCNT2, ZSCAN32, EPB41L5, ITPR1, PHF21A, PRPF8, ABCB7, RNF40, POLDIP3, DLG3, SPECC1L, SULT1A1, ZNF335, TRADD, SPACA9, MTARC1, IKBKB, SQSTM1, CLN3, MCOLN3,
QSOX1, MARS1, FIG4, MARCKSL1, CAPG, ZNF208, MZF1, TOP3B, MIR9-1HG, PTEN, TMEM147-AS1, CWC25, AFF1, MYOC, IGBP1, ZNF10, ADAM22, RNASE2, FAM184A, AMPD3, VLDLR, IKBKE, PHC1, NALF2, KRT32,
RELA, MRNIP, LOC155060, GLUL, MAPK1, MARF1, AHCYL2, CREB3L2, PHKA2, MATCAP2, USP21, OGA, ACADVL, NUP62CL, ACO1, INSR, EPCIP, ACP6, TCN2, CLCA1, NR3C2, GPBP1L1, BCR, PRCC, TSHR,
RAB36, FICD, PUM1, CDK5RAP3, ZBTB40, PHLPP2, ERMAP, HSPB1, CALCOCO1, PHF8, PPME1, TSC2, CLK3, LMOD1, DNMT1, KAT8, C2CD3, FOXE1, HRK, TENT5A, MLYCD, PIN4, CIB1, LYZ, MED15,
LZTR1, ZNF253, ZNF408, LONRF3, DLG5, ZNF227, MUTYH, EPHX2, RPS6KA6, ACVR2B-AS1, ZNF273, SOD1, GRAMD1B, KLHL3, TPCN1, CYLD, CFD, PPIL2, ASB7, LY6G5C, HMGXB3, ASIC3, SYBU, NEU3, NRIP3,
CCPG1, INPP5J, SEC14L1P1, TUBG2, RHPN1-AS1, PNRC1, WHR1, DCP1A, SAFB2, ASH1L, METTL25B, BANP, DIP2C, SIRT7, SETMAR, RBM25, USP18, GDF3, COLGALT2, TRIM52, RBM4B, GORASP1, PKD1P1, TYK2, IKZF2,
DIAPH2, VEGFA, APOL6, GABPA, ARNT2, SLC20A2, ATP1B3, SLC25A38, ACTMAP, HAUS5, ZNF280A, PEF1, SLC26A10P, CPEB1, ALDH2, BTAF1, GCC1, TFIP11, HLA-DQA1, MT1G, FGF2, AHSA1, AKAP17A, MORF4L2, GEM,
TMC5, NPIPA1, NXF1, ATP6V1E1, PAFAH2, ILF3, AFF4, FAM120C, MAP3K7CL, COMT, INPP5K, MPO, PIK3IP1, TCP10L3, MED12

Gene set: BRD-K85633971
